# Isradipine

Organism: Homo sapiens
Source: Enrichr library LINCS L1000 Chem Pert Consensus Sigs
Set type: genes differentially expressed after treatment with a drug or compound
Resource: https://maayanlab.cloud/sigcom-lincs/#/Download

Up-regulated or higher (245):
ACTA2, ACTL6A, ADA, ADAMDEC1, ADD3, ADSL, AK4, ALDH5A1, AMIGO2, APOBEC3G, ARMC1, ARNT2, ATXN10, AURKB, BAG2, BCCIP, BEX3, BIRC5, BLNK, C1QBP, CA2, CALD1, CCL19, CCL5, CCNA2,
CCNB2, CCT2, CCT4, CCT5, CD200, CD27, CD40, CDH3, CDK1, CDKN3, CENPX, CHEK2, CHGB, CHMP6, CKS1B, COMMD10, COMMD8, COPS4, CPE, CPM, CPS1, CTNND1, CUTC, CXCL10, CXCL11,
CXCL12, CXCL13, CXCL9, DCAF10, DCK, DDX50, DEFA4, DEPP1, DEPTOR, DHRS3, DIPK1A, DLD, DLGAP5, DMAC2L, DPYSL3, DUS4L, DUT, EAPP, ECI2, EGLN3, EIF2S2, EIF4A3, ENPP2, ETFA, EXOSC8,
FASTKD3, FBLN5, FBN1, FGFR2, FILIP1L, FKBP14, FKBP4, FOXF1, FOXG1, FTO, GABRP, GATM, GBP1, GEMIN2, GGH, GIN1, GINS2, GMNN, GNG11, GPR18, GPR37, GRAMD2B, GRIA2, GSDMB, HERPUD1,
HIKESHI, HLTF, HMGN1, HMGN2, HMMR, HNMT, HPF1, HSPA4, HSPA5, HSPH1, IARS2, ICA1, ID1, ID3, IDH2, IDO1, IGFBP2, IMPA1, ITGB1BP1, JCHAIN, KIF11, KIF20A, KRT13, LAGE3, LAMA4,
LARP7, LRIF1, LTB, LTF, MAD2L1, MAP2K6, MAP7, MAT2B, MDK, MECOM, MEIS2, MIS12, MPZL2, MRPL12, MRPL15, MRPL40, MRPL58, MRPS16, MRPS18B, MRPS28, MRTO4, MSH2, MUC16, MYLK, NDUFB5,
NELL2, NPM1, NREP, NUDT2, NUP37, NUSAP1, ODC1, OIP5, ORC3, P2RY14, PAFAH1B1, PCLAF, PCLO, PCNA, PDCD10, PDCD6, PDIA3, PDIA4, PDLIM3, PEG3, PEX2, PGAM1, PIGB, PIGP, PLA2G4A,
PLK1, PLN, PMCH, POLE2, POT1, POU2AF1, PPIE, PPP2R3C, PRDX3, PRIM1, PRKACB, PSMA6, PSMG1, PXMP2, RAN, RANBP1, RBM3, RBP1, RESF1, RGCC, RGS5, ROBO1, RPA2, RPA3, RSL24D1,
RWDD2B, SAMSN1, SCGB2A1, SDC2, SELENOT, SET, SFRP4, SH3BGRL, SLC2A5, SMAD1, SNAI2, SPARCL1, SPCS1, SRSF7, ST13, TCF21, TCL1A, TFAP2A, TFRC, TMEM14A, TMEM14B, TMEM176B, TMEM230, TMEM47, TOM1L1,
TOP2A, TOX, TPM2, TRMT5, TSPAN12, TXNDC9, TYMS, UBE2C, UBE2V2, XCL1, YIPF5, YWHAB, YWHAQ, ZBED8, ZCCHC10, ZDHHC6, ZEB1, ZNF274, ZSCAN31, ZWINT

Down-regulated or lower (245):
ABHD2, ABHD6, ADAMTS1, ADCY9, ADGRE5, ADO, AGTPBP1, AHNAK, AHNAK2, ALDH3B1, ANPEP, ANXA5, APLP2, APOD, AQP1, AREG, ARHGAP29, ARHGEF40, ASS1, ATP1A1, BAZ2A, BBX, BCL3, BICD2, BPIFA1,
C2CD2, C5AR1, CALCOCO1, CAMKK2, CAPG, CBLB, CCL20, CD163, CD44, CD55, CD58, CD9, CDC25B, CDK19, CDKN1A, CEBPB, CERS2, CFP, CHRDL1, CLDN3, CNPY3, COL9A3, COLEC12, CREB3L2, CREBBP,
CRYBG1, CSF1R, CSF3R, CST3, CTBS, CXCL1, CXCL2, CXCL3, CXCL5, CXCL8, CYP26B1, DHCR24, DNAJB2, DUSP3, DUSP4, DUSP5, DYNC1H1, E2F2, E2F3, ELMO1, ELOVL1, EMP1, ENO2, EPB41L3, EZR,
F13A1, F2RL1, FADS1, FADS2, FADS3, FAM110B, FBN2, FCER1G, FCGR3B, FGR, FN1, FOSL2, FOXO3, FOXO4, G0S2, GAB2, GAS7, GDF15, GDI1, GLRX, GLUL, GMIP, GRN, GSK3B, HGF,
HIPK1, HMG20B, HMOX1, HSPB8, HTATIP2, IDS, IFI27, IFI30, IFITM1, IGF1R, IL1RN, IL6, INSIG1, IPO13, IRS2, ITGAM, ITPR3, JUND, KAZN, KIF5C, KLC1, KLF2, KLHL24, KRT14, LAMP1,
LPAR2, LPCAT1, LPIN1, LRP8, LSS, LY6E, MAFB, MAMLD1, MAP4K4, MAP7D1, MAPKAPK2, MBOAT7, MCOLN1, ME1, MICAL1, MKNK2, MLLT11, MMP1, MNT, MT1G, MT1H, MT1X, MT2A, MX1, MX2,
NAMPT, NAV2, NBPF10, NCF2, NCOR2, NFAT5, NMNAT2, NOTCH2NLA, NPAS2, NPC1, NPIPA1, NPY1R, NSDHL, OGT, PER1, PGGHG, PHLDA2, PLA2G2A, PLAAT3, PLAUR, PLD3, PLEKHM1, PNMA2, PPL, PRKCZ,
PRUNE2, PTGS2, PTPRE, R3HDM4, RABAC1, RBM47, RBP4, RCN1, RELB, RHBDF1, RPS27L, RRAGD, RUNX1, RXRA, S100A10, S100A11, SAMD4A, SECISBP2L, SERINC5, SERPINA1, SERPINB2, SFN, SFXN3, SH3BP4, SIDT2,
SIK1, SLC19A2, SLC27A2, SLC2A6, SLC30A1, SLC34A2, SLC6A6, SLIT2, SOAT1, SPON2, SPP1, SPRED2, SPRY2, SPTBN1, SQSTM1, SRC, SRGAP2, STAB1, SVIL, TACSTD2, TCTA, TFPI, TGFBR3, THBD, TIMP1,
TJP2, TLE5, TNFRSF10B, TPPP3, TSC22D3, TSC22D4, TTC39A, TUBB2A, TXNIP, TYROBP, UBR4, UGCG, VAT1, VCAN, VEGFA, VGLL4, VNN1, WDTC1, ZEB2, ZNF185
